# Myc myc +/- vs. WT mouse GSE55272 sample 1826

Organism: Mus musculus
Source: Enrichr library Gene Perturbations from GEO
Set type: genes differentially expressed after knockdown, knockout, mutation or overexpression of the named gene
Resource: http://www.ncbi.nlm.nih.gov/geo/

Up-regulated or higher (419):
Ccl3, Cd209e, Apoc3, P2ry6, Nedd4l, Cadps, Elovl3, Serpind1, Spaca1, Hrg, Tasl2, Gm5627, Bcl3, Igkv6-20, Sorl1, Ccl9, Cyp2d10, Cdkl4, Hdac9, Anpep, Igkv4-59, Igh-VX24, Mir410, Atp1a3, Slc7a11,
Igkj1, Ptchd4, Cd209c, Pla2g7, Ddah1, Map3k20, Itgax, Calr4, Mup20, Slc11a1, Lipf, Cyp2c29, Elovl2, Ahsg, Ms4a7, Ugt2a3, Csf2rb2, Defb39, Mir382, Ephb2, Igkv6-15, Selp, Gpx5, Plg, Tm4sf19,
Ighv3-6, Gnmt, Nkd1, Igkc, Acta2, Sbno2, Lacc1, Alb, Vav1, Cyp2c67, Pcolce2, Serpina1c, Serpina1b, Pirb, Dusp15, Mmp8, Ldlr, Ces1c, Klrb1b, Crp, Pla2g5, Aldob, Map1a, Runx1, Ccl7,
Vgll3, Gc, Col6a5, Sla, Cxcl10, Tnfaip6, Septin9, Cd72, Saa3, Mup4, Nfil3, Mtarc1, Il4ra, Cyp4a12a, Mir24-1, Cd68, Icam1, Spp1, Fabp7, Il1rn, Lilrb4b, Nckap1l, Mal2, Ugt2b36, Myo1f,
Ugt3a2, LOC433053, Uox, Treml6, B4galt5, C6, Cyp3a25, Fcgr4, Stambpl1, Olr1, Serpina3f, Cyp2c54, Nkain2, Adamts4, Igha, Spry3, Rab29, Ces3a, Il1r1, Slc41a2, Mrc2, Col6a2, Il1b, Apon, Ear1,
Cyp2c70, Pvt1, Cyp2c50, Hpx, Col6a3, Itih2, Igfals, Csf3r, Igkv9-120, Arhgap25, Cxcl13, Syp, Gadd45b, Mir504, Atp8a1, Or2y16, Il1r2, Angptl8, Paqr9, Synpo2, Klra2, Serpinc1, Ptx3, Pira2, Fetub,
Pde7b, Ugt3a1, Igkv4-91, Cyba, Casp4, Ly9, Apoh, Spink8, Chl1, Pfkp, Olfml3, Ccl8, Jpt2, Pzp2, Slco1b2, Tm4sf5, Lcn5, Hmox1, F2, Zwilch, Tnip3, Ms4a6d, F10, Crisp2, Ch25h,
Adamts1, Vmn2r78, Akr1cl, Atf3, Ido1, Rrad, Pah, Cyp3a59, Fgl1, Rdh7, Cxcr2, Tdo2, Cytip, Tmeff2, C5ar1, Adam7, Capg, Rnase9, Unc79, Kng1, Nrip2, Plaur, Nfkbid, Adam8, Nr4a3,
Mug1, Mmp12, Dpep2, Fcgr1, Mir30e, Thbs4, Igkv1-117, S100a8, Il7r, Ambp, Serpina3m, Igkv10-96, BC023105, Abcc2, Stc1, Eddm13, Ier3, Cdkn2b, Mup3, Has1, Cdkn1a, Slc38a3, Glrb, Tfr2, Slc10a1,
Mup1, Igkv4-68, Panx1, Ccl19, Prps1, Cyp4a12b, Itih4, Lilrb4a, F7, A530064D06RIK, Cyp1a2, Apoc4, Slc15a3, Nup210, Ttr, Cela1, Ubd, Mug3-ps, Tubb2a, Cd84, Cd53, Slc37a2, Cdr2, C9, Atp8b4,
Lum, G530011O06Rik, Apobec1, Azgp1, Atp6v0d2, Irf8, Sack1d, Serpina1f, Plac8, Tfec, Saa4, Cd44, Duoxa1, Dhrs9, Cyp3a11, Myd88, Or8k16, Cxcl2, Itpk1, Osm, Gm5424, Mat1a, Gpr50, Ret, Dock8,
Clec4n, Rnase2a, Or5v1b, Otop1, Sfrp1, Itgb2, Serpina3k, Hc, Gm7609, Jchain, Ct55, Mrgpra9, Eya1, Apob, Tfpi2, Fyb1, Ccr5, Mrgprg, LOC100038947, Kap, Zbp1, Serpina6, Igkv5-43, Abcb11, Ctps1,
Plppr4, Orm2, Vstm2b, Pde7a, Mmp3, Slamf8, Ccl12, Xlr, AI182371, Sting1, Ugt2b5, H3c15, Fgf13, Itih3, Insig1, Atp2a3, Cd300ld, Cck, Saa2, Timp1, Mup6, Col6a1, Mgl2, Fam110c, Iglc3,
Slc5a7, Ugt2b1, LOC100048884, Apoa1, Cpb2, Mup5, Ctss, Tlr13, Lilra6, Bhmt, Angptl1, Mstn, Oxtr, Rnd1, Serpina3b, Apoa2, Slc2a10, Lcp1, C4bp, S100a9, Cps1, Muc15, Fdps, Il18r1, Gask1b,
AF251705, Cyp2j5, Spry4, Cd200r4, Kcnk3, Ctsk, Hck, Kng2, Nat8f2, Il2rg, Fgg, Tnfaip2, Igkv6-23, Dsg1a, Col12a1, Csprs, Trdn, Dtx4, Cyp2a12, Tpcn2, Mcoln2, Il6, Hpd, Adck1, Gm5150,
Ccn5, Peg10, Ms4a6c, Mpeg1, Slc39a14, Trem2, Mest, Ccl2, Ifi30, Fgb, Sh3pxd2b, Tat, Hamp, Plek, Scd2, Clec4d, Serpina1d, Defb30, Gpnmb, Cyp2c23, Klri2, Rgs16, Spink11, Spi1, Hpse,
Mug2, Palld, Igkv4-80, Gys2, Fabp1, Hsph1, Atp8b1, Hephl1, Otulinl, Rgs1, Mogat2, Hgd, Calhm6, Cyp2d26, Mup7, Mup2, Slc38a4, Igkv8-30, Ms4a4a

Down-regulated or lower (181):
Pierce1, Cftr, Syt14, Pax8, Tef, Usp50, Zfp280d, Art3, Slc26a3, 2010016I18Rik, Mlf1, B4galnt2, Nrg4, Ciart, Calml4, Adcy8, Lrp2, Gjb3, Acsbg1, Hsf3, Rorc, Clic6, Ptprz1, Chad, Cfap206,
Rrs1, Celsr2, Syt10, Ces1f, Fam13a, Ano5, Cfap144, Gstm5, Acsm5, Orm3, Celsr1, St6galnac5, Cuzd1, Vmn2r60, Rdh16, Snord33, Sult1e1, Cda, Cldn10, Fign, Cyp2f2, Mmd2, Adrb3, Rsph4a, Mir122,
Ttc8, Gm10419, Enkur, Gsta4, Atp1b1, S100a1, Spag6, Zyg11a, Hnf1b, Zfp759, Snord57, Hmgn5, Gstm7, Snora34, Smim5, Ca1, Mogat1, Ubl5b, Slc43a1, Rbm11, Cyp2j13, Tcaf3, Spa17, Zfp229, Susd4,
Ccdc198, Mir568, Zfp931, Perp, Ankef1, Hmgn3, Inmt, Anp32-ps, Sult1c2, Lgals2, Adgrg2, Gmnc, Morn4, Tinag, Mturn, Folr1, Rdh18-ps, Pck1, Mir26a-1, Tst, Mcoln3, Kcnk1, Cldn22, Fermt1, Plet1,
Ppil6, Cfap95, Ppp1r36, Lce3b, Acp3, Cldn2, Igk-V28, Ccl28, Angpt1, Calml3, Fosb, Dnaaf11, Map7d3, Cd200l1, Tmem212, Acsm3, Slc9a3, Gm10548, Capsl, Sntn, Ppargc1a, Bhlhb9, Srd5a2, Gulp1, Greb1,
Gm13375, Cxcr5, Elf3, Sqor, Per3, Sectm1b, Bpi, Cimip2c, AK129341, Gpx3, Fmo3, Liat1, Epcam, Dao, AF366264, Cd79a, Tlcd4, Nme5, Slc6a20a, Efcab10, Hbb-y, Dbp, Slc4a4, Prrg4, Or5b109,
Hydin, Prm1, Gstt1, Tmed6, Mmp7, Mucl1, Dcdc2a, Tceal1, Or12e13, Erbb4, Fam216b, Cdh19, Acot10, Sfxn1, Fcer2a, Agr3, Eci3, Snord68, Gm15446, Brd8dc, Ssxb10, Meig1, Kcnmb1, Dnah12, Ccni,
C1ra, Bbox1, Dcbld2, Bhlhe41, Nap1l3, Rasd1

Study: GSE55272
